Organism: Mus musculus (genes given as human orthologs)
Source: ChEA3 benchmark signatures
Content: genes that go up after a single transcription factor is knocked out, knocked down or overexpressed (GEO study)

Genes (298):
HBS1L, IFI27, IRF9, GNB2, MAP7D1, RNF4, PLAC8, GSTM1, HES1, PPTC7, CDCP1, RFNG, CNOT1, GSPT1, REG3G, STK40, SPINT1, CCNG2, COL6A2, PLAT, TAGLN2, SLC12A2, KCNK1, SEC16A, CXCL2,
CSNK1D, IGF2, SPHK1, PAPSS1, CD164, RACK1, ADAM8, CHGA, MYCBP2, KRT8, PLK2, ALOX15, S100A10, RPL28, COX7C, RELA, HNRNPM, TXNRD1, MUC1, TUFT1, SRRT, SGK1, NDUFV1, PTMS, RAB20,
PIM1, EEF1A1, SRSF2, PI4K2A, CRYBG1, RARS1, SAR1A, DENND2B, CLK1, MYL12B, S100A6, SHROOM3, RPS28, SAT1, ANAPC5, TMEM176A, RNASE4, EMP1, SBDS, KLF5, PTH, GNB3, PLET1, DCN, CASP4,
MSLN, PIGQ, EIF5, BCL10, MYADM, ALAS1, RPL13, CLDN7, KLF10, TPT1, WSB1, CTNND1, COL6A1, EIF4G2, EZR, CD74, GNAI3, OSMR, HMOX1, NREP, KRT19, PLAUR, SQSTM1, VPS37C, CD14,
IER3, PPP2R1A, USP34, PNP, DNAAF10, PRKCD, XPO6, PIM3, GNAS, PTTG1IP, EIF3G, ARPC2, TGIF1, NDRG1, RGL2, PTPN13, CLDN4, ERRFI1, YWHAZ, PPP1R15A, UBP1, PDK4, TACSTD2, SPRR2B, ATP6V0C,
PLK3, ELF3, NUPR1, ELL, GSTO1, LAMC2, TMEM43, MFGE8, LDHA, GADD45B, RAC1, ZFP36, FOXA1, TUBA1A, MAP2K3, AHNAK, GSN, BTG2, GLMP, SNRPB, LTF, HDAC5, LIMA1, NFKB1, NOCT,
SPRR2E, PLP2, HSPB8, QARS, CDKN1C, KRT18, BSG, F11R, ARL2BP, SIDT2, TOR1AIP2, CP, UBB, ZWINT, MPRIP, ACTA1, SFR1, SLC25A25, ACTR3, FAM107B, SERPINB2, MEF2D, ITGB1, NFE2L2, TPM1,
ATF4, MT1A, YBX1, ANXA1, CRIP2, PSME4, DVL1, ACTC1, CD99, IGF2BP2, LGALS3, EPHA2, PKM, STAT3, FLNB, EIF1, RHOU, BCL3, AAMP, SERP1, ARF1, VCL, LITAF, COL4A2, LMNA,
RPL3, KRT17, ATP6V1B2, IGFBP3, MYL1, RPS5, KRT6A, PPP1R15B, ANXA6, JUNB, TWSG1, PIGR, LAMP1, MYL12A, PABPC1, EWSR1, ETS2, CEBPD, MIDN, ACOT9, CLU, F3, ANKRD28, HDLBP, ETF1,
OSBPL5, NFKBIA, APP, CSTB, GSK3A, MT2A, SLC66A2, UBAP1, HSP90AB1, RNF19B, COG6, SPRR1A, MEG3, RPS3, RPL34, EYA2, RALGDS, UNC45A, TMEM176B, IGHG1, SFN, EEF2, SURF4, RPL19, CYTH2,
PKP2, ATP6V0E2, RMND5A, CEBPB, SOX4, COL7A1, RTN4, RRAGC, FOSB, CCNL2, ERO1B, SVIL, IRF6, BROX, NHERF1, FHL2, THRAP3, CDKN1A, RAP1GAP, RNH1, BASP1, ADSS2, CCL25, GADD45A, RNF10,
SPTAN1, HSPA9, RPL8, KLHL21, ICAM1, POLR2M, PPL, SYF2, CD9, LY6E, FOSL1, TUBA1C, GRINA, TIPARP, ARL6IP5, ISOC1, CISH, CAPNS1, RBMS1, CLIC4, WFDC2, ANXA2, SERTAD1

Experiment: AIRE KO MOUSE GSE2585 CREEDSID GENE 272 UP
